Organism: Mus musculus (genes given as human orthologs)
Source: Harmonizome dataset GEO Signatures of Differentially Expressed Genes for Gene Perturbations
Set type: gene perturbation
Association: gene-gene associations by differential expression of gene A following perturbation of gene B
Measurement: gene expression by microarray

Increased expression (317):
PROS1, MPPED2, IFI44, OLIG2, CD300C, KCNQ5, CRCP, SLC15A3, KCNE5, CD14, SLC17A7, AQP4, RASGRF1, TM2D3, HACD4, BRAP, CCL22, CLEC7A, PDLIM4, EFR3B, ITGA6, FAM151B, IFIH1, EPM2A, DACT1,
REEP6, TDRD5, LNX2, EMCN, GBP6, MS4A7, IBA57, NUCKS1, CLU, BAMBI, CPXM1, CD34, UBE2K, NUP98, PACRG, CNMD, HLA-DQA1, IRF9, GPR17, NPL, IFIT1B, GRN, CDK8, S1PR3, CDHR1,
WBP1, PLEKHG3, F13A1, ADAT2, SLC11A1, PITPNM3, PCDHB3, CXCL14, LRP1B, GRM5, FCER1G, PLD4, ATP6V0E2, NRK, LAPTM5, SYNPR, S100A1, CRHR1, SLX4, CD48, LYZ, TMEM14A, MTSS2, TUT7, PARP12,
SLC2A5, CRYBG3, AIF1, TRIL, NOS1, FSCN1, NGRN, CX3CR1, NID2, DCTN5, LY86, DCT, LGALS3BP, C3, KALRN, CCDC180, MYL11, HYKK, KCNK2, HMBOX1, ANKH, GLRA2, SHOX2, CHI3L1, HPGD,
TMEM176B, PRDM5, EIF2AK4, CYP7B1, FKBP2, CTSE, RBM15B, AKAP8L, NAA25, SYCE2, MMP14, OPRL1, CTSZ, PTPRO, ST6GAL2, ZFP36, NSG2, SAMHD1, NIPBL, RLBP1, PSMC5, EHD4, MLC1, HSPA13, GIMAP1,
OCEL1, ENDOU, SIGLEC8, RIDA, COPB2, APLNR, CD74, CTSD, CH25H, RRAGC, CRTC3, OXA1L, CD44, CCL3L3, CD53, CTSS, FEZ2, MKI67, XIRP1, MFGE8, LGALS3, CMTM6, STK32C, IRGM, BIK,
SNU13, B2M, CTSC, TST, MATN4, LXN, PXDN, PCDH8, LRRC24, EIF3D, NDUFAF4, CYP2B6, TP53INP1, ARHGAP45, LPL, CD9, CYBA, MS4A13, ENTPD6, LRRC8A, MPEG1, IRX2, LPXN, EIF3J, ANXA3,
MON1A, GRK5, CPA5, CRYM, VPS39, MN1, AGT, STT3A, SLC25A34, LFNG, RAB30, CD68, SLC43A3, ISL1, SAT1, DIO2, GPR19, SLC19A3, SUCLG2, LIPK, DOK1, LDOC1, USP18, CASZ1, IGFBP4,
ADGRG1, FABP7, OIP5, TIMP1, BRD9, RTP4, TCF12, HEXB, GBP4, TSPAN6, AP1S1, GPR34, C1QA, LIMS2, CYP4F12, SVEP1, SPP1, ZNHIT3, PRKD1, GSK3B, C1QC, MAMDC2, CEBPD, FCGR2A, AP1G2,
IGSF3, CPXM2, PLEK, ITGB8, INSIG2, ADGRE1, MARCO, CCDC6, RNASE4, PLCE1, GUSB, EMP2, LGALS9B, SOX2, PPP1R3C, ARR3, WDR41, RNF146, OSMR, TMOD3, FXYD6, SLAMF9, MS4A8, IL20RB, CSF1R,
TYROBP, BLNK, IRF8, CTSH, ZNF513, PGAM1, PSMC6, PEX26, CDKN1A, PPP6R3, DHX38, NBR1, NKAPL, CXCL13, CARM1, SASH3, C6, PTPRC, CCL2, PDPN, COL11A1, LCN2, SERINC4, TLR2, VIM,
SHOC2, LYPD5, PM20D1, GFAP, ITGAX, DEF8, ATP2C2, MAOB, KBTBD11, IGSF23, STX1A, BBOX1, BTBD10, PLIN2, SUPT16H, RAP2B, EDNRB, CMTM3, DUSP28, LYSMD1, SCYL2, PER3, CTSF, LGALS8, LEO1,
CXCL16, IFITM3, CYBB, C3AR1, OLFML3, TAF8, ADORA1, NINJ2, LY6H, MAPK9, RAI2, CST7, RDH5, ABHD3, C1QB, MCM3, FYB1

Decreased expression (161):
ACHE, AGBL4, ALDH1A2, ALDH1A3, ALKBH5, AMY2A, APOA4, APPL1, ARHGEF40, ARSI, ASL, ATP1A4, ATXN7L3, AURKAIP1, BNIP1, CACNA1G, CALCR, CCDC138, CCDC73, CCDC87, CCL1, CCT3, CD2, CHRM4, CHST2,
CIB4, CLIC6, CLPX, CNKSR3, COPS4, CSTB, CYP27A1, DAG1, DAZ2, DGKD, DNAJC8, DOHH, DRP2, DUSP1, EIF1AX, EIF3B, ELK1, ESCO1, ETNPPL, FAM135A, FCF1, FMR1, FOLR1, GABARAP, GBGT1,
GEMIN5, GET4, GFI1, GFPT2, GLRA1, GTF3C2, GUCY2D, GZMH, HACL1, HDAC6, HERPUD1, HFE, HIPK1, IKBKB, IMPACT, INSRR, IP6K2, IPO13, ISCA1, ITGAE, ITGB3BP, IYD, JUN, KAZALD1, KCNJ11,
KCNJ13, KCTD3, KDM6A, KIF2C, KL, KLHDC10, KLHL33, LGI2, LGR4, LIPT1, LRBA, LRTM1, LURAP1L, LZIC, MAB21L2, MAL, MAP2K4, MAPK12, MECOM, MLLT10, MOBP, MOGS, MSRB1, MYOCD, NAA50,
NDFIP1, NEFH, NEURL1, NFE2L1, NONO, NPAS1, NPB, NPY, NRSN2, NXF1, OSR1, OTOP2, OTX2, OXTR, PAPOLB, PAPPA, PDZRN3, PIRT, POLG2, PRP4K, PSMB9, RAB37, RASA3, RBMX2, RBP4,
RET, RFXAP, RNF167, RNF43, ROMO1, RYR3, S1PR5, SCNN1G, SDE2, SEH1L, SERPIND1, SLC47A1, SNX17, SPATA2L, SPMIP10, SPRY3, SQSTM1, SYT4, TBC1D31, TENT4A, TENT5C, TF, TRIQK, TTR, TXNL4A,
TYW2, USP26, VGF, VPS54, YEATS2, YRDC, ZBTB35, ZDHHC21, ZNF503, ZNF787, ZSCAN2

Set: CSTB_KO_GDS5090_398_mouse_cerebella
Study: GDS5090
Link: http://www.ncbi.nlm.nih.gov/geo/query/acc.cgi?acc=GDS5090
